3hr azathioprine
Rattus norvegicus, Enrichr library TG GATES 2020

Set type: genes differentially expressed in rat or human cells and tissues after a compound
Resource: https://toxico.nibiohn.go.jp/english/

Genes (128):
- Abca8 (ATP binding cassette subfamily A member 8)
- Abcc8 (ATP binding cassette subfamily C member 8)
- Agfg2 (ArfGAP with FG repeats 2)
- Alas1 (5'-aminolevulinate synthase 1)
- Alg2 (ALG2, alpha-1,3/1,6-mannosyltransferase)
- Alkbh1 (alkB homolog 1, histone H2A dioxygenase)
- Als2cl (ALS2 C-terminal like)
- Ankrd37 (ankyrin repeat domain 37)
- Ap1s2 (adaptor related protein complex 1 subunit sigma 2)
- Arrdc3 (arrestin domain containing 3)
- Ascc3 (activating signal cointegrator 1 complex subunit 3)
- Aspm (assembly factor for spindle microtubules)
- Atp2b2 (ATPase plasma membrane Ca2+ transporting 2)
- Azin2 (antizyme inhibitor 2)
- Bco1 (beta-carotene oxygenase 1)
- Btg2 (BTG anti-proliferation factor 2)
- Calcrl (calcitonin receptor like receptor)
- Ccl21 (C-C motif chemokine ligand 21)
- Ccnd1 (cyclin D1)
- Chd7 (chromodomain helicase DNA binding protein 7)
- Chic1 (cysteine-rich hydrophobic domain 1)
- Clec4a1 (C-type lectin domain family 4, member A1)
- Clec4a2 (C-type lectin domain family 4, member A2)
- Cmc1 (C-x(9)-C motif containing 1)
- Cryz (crystallin zeta)
- Cxcl1 (C-X-C motif chemokine ligand 1)
- Dcaf13 (DDB1 and CUL4 associated factor 13)
- Ddit4 (DNA-damage-inducible transcript 4)
- Dnajb9 (DnaJ heat shock protein family (Hsp40) member B9)
- Dusp5 (dual specificity phosphatase 5)
- Dusp6 (dual specificity phosphatase 6)
- Efna1 (ephrin A1)
- Egr1 (early growth response 1)
- Eif2ak3 (eukaryotic translation initiation factor 2 alpha kinase 3)
- Eloc (elongin C)
- Fam149a (family with sequence similarity 149, member A)
- Fam222a (family with sequence similarity 222, member A)
- Fgf21 (fibroblast growth factor 21)
- Fitm2 (fat storage-inducing transmembrane protein 2)
- Fkbp5 (FKBP prolyl isomerase 5)
- Foxo1 (forkhead box O1)
- Fxyd2 (FXYD domain-containing ion transport regulator 2)
- Gas5 (growth arrest specific 5)
- Gbp7 (guanylate binding protein 7)
- Gck (glucokinase)
- Gpr137b (G protein-coupled receptor 137B)
- Gria2 (glutamate ionotropic receptor AMPA type subunit 2)
- Herpud1 (homocysteine inducible ER protein with ubiquitin like domain 1)
- Hexim1 (HEXIM P-TEFb complex subunit 1)
- Hmgcr (3-hydroxy-3-methylglutaryl-CoA reductase)
- Hycc2 (hyccin PI4KA lipid kinase complex subunit 2)
- Igg-2a (gamma-2a immunoglobulin heavy chain)
- Igsf6 (immunoglobulin superfamily, member 6)
- Itgav (integrin subunit alpha V)
- Jun (Jun proto-oncogene, AP-1 transcription factor subunit)
- Junb (JunB proto-oncogene, AP-1 transcription factor subunit)
- Jund (JunD proto-oncogene, AP-1 transcription factor subunit)
- Klf2 (KLF transcription factor 2)
- Krt10 (keratin 10)
- LOC102546432
- LOC102553917
- Lpin1 (lipin 1)
- Mafb (MAF bZIP transcription factor B)
- Mal2 (mal, T-cell differentiation protein 2)
- Marcks (myristoylated alanine rich protein kinase C substrate)
- Mfsd2a (MFSD2 lysolipid transporter A, lysophospholipid)
- Mgll (monoglyceride lipase)
- Mmgt1 (membrane magnesium transporter 1)
- Mrpl47 (mitochondrial ribosomal protein L47)
- Nfkbia (NFKB inhibitor alpha)
- Nim1k (NIM1 serine/threonine protein kinase)
- Nmd3 (NMD3 ribosome export adaptor)
- Nop58 (NOP58 ribonucleoprotein)
- Nr0b2 (nuclear receptor subfamily 0, group B, member 2)
- Nt5e (5' nucleotidase, ecto)
- Nupr1 (nuclear protein 1, transcriptional regulator)
- Paqr9 (progestin and adipoQ receptor family member 9)
- Pde4b (phosphodiesterase 4B)
- Pfkp (phosphofructokinase, platelet)
- Pilra (paired immunoglobin-like type 2 receptor alpha)
- Pkdcc (protein kinase domain containing, cytoplasmic)
- Pla2g4a (phospholipase A2 group 4A)
- Plau (plasminogen activator, urokinase)
- Ppan (peter pan homolog)
- Prorsd1 (prolyl-tRNA synthetase associated domain containing 1)
- Ptgr2 (prostaglandin reductase 2)
- Ptprc (protein tyrosine phosphatase, receptor type, C)
- Pxmp4 (peroxisomal membrane protein 4)
- Rab4a (RAB4A, member RAS oncogene family)
- Rapgef5 (Rap guanine nucleotide exchange factor 5)
- Rbms3 (RNA binding motif, single stranded interacting protein 3)
- Rell1 (RELT-like 1)
- Rnf141 (ring finger protein 141)
- Rnf144b (ring finger protein 144B)
- Rrs1 (regulator of ribosome synthesis 1)
- Rsad2 (radical S-adenosyl methionine domain containing 2)
- Sesn2 (sestrin 2)
- Slc16a10 (solute carrier family 16 member 10)
- Slc17a4 (solute carrier family 17, member 4)
- Slc22a8 (solute carrier family 22 member 8)
- Slc25a25 (solute carrier family 25 member 25)
- Slc25a32 (solute carrier family 25 member 32)
- Slc25a45 (solute carrier family 25, member 45)
- Slc6a9 (solute carrier family 6 member 9)
- Snx10 (sorting nexin 10)
- Spag9 (sperm associated antigen 9)
- Spring1 (SREBF pathway regulator in golgi 1)
- Srxn1 (sulfiredoxin 1)
- Ssx2ip (SSX family member 2 interacting protein)
- Stambpl1 (STAM binding protein-like 1)
- Taf15 (TATA-box binding protein associated factor 15)
- Tbl1xr1 (TBL1X/Y related 1)
- Tent2 (terminal nucleotidyltransferase 2)
- Tmem135 (transmembrane protein 135)
- Tmem144 (transmembrane protein 144)
- Tmem39a (transmembrane protein 39a)
- Tnfrsf12a (TNF receptor superfamily member 12A)
- Trmt61a (tRNA methyltransferase 61A)
- Tsc22d2 (TSC22 domain family, member 2)
- Tspyl4 (TSPY-like 4)
- Tut1 (terminal uridylyl transferase 1, U6 snRNA-specific)
- Usp2 (ubiquitin specific peptidase 2)
- Utp3 (UTP3, small subunit processome component)
- Wsb1 (WD repeat and SOCS box-containing 1)
- Wwc2 (WW and C2 domain containing 2)
- Ythdf2 (YTH N6-methyladenosine RNA binding protein F2)
- Zfp61 (zinc finger protein 61)
- ZNF436
